# Differentially Expressed Proteins In Cerebral Cortex Of R6/2 Vs WT Mice PMID30902619

Organism: Homo sapiens
Source: Enrichr library HDSigDB Human 2021
Set type: gene signatures collected for Huntington's disease research
Resource: https://www.hdinhd.org/

Genes (14):
ATP5F1A, ATP5PD, DLST, DPYSL2, HSPA9, IDH3A, PARK7, PDHX, PRDX2, PRDX3, SOD1, STOML2, TUBB2A, TUBB2B

Study: PMID:30902619
